DAO
Homo sapiens, Enrichr library LINCS L1000 CRISPR KO Consensus Sigs

Set type: genes differentially expressed after knockdown, knockout, mutation or overexpression of the named gene
Resource: https://maayanlab.cloud/sigcom-lincs/#/Download

Up-regulated or higher (245):
SH3BP4, DEPTOR, CXCL1, KLF13, GABARAPL1, PRAME, MAP7, LYN, E2F2, KRT16, IL7R, AKR1C1, ALDH3A1, PON3, YBX3, HLA-DQA1, FOXO1, TSPO, SSR3, RPS4Y1, FAM171A1, BUD31, USH1C, NIPAL3, S100A4,
UCHL1, CCL4, KRT7, RELB, MT1M, CA12, KLHL24, LTF, KANK1, NME4, FAIM, CD38, NSFL1C, TNFSF10, AKR1C2, TASP1, NAA15, LGR5, SOX9, GZMA, UPK1B, ST14, SMURF1, BCL2L14, OPTN,
IARS2, DTX4, PPOX, NOP56, PPARG, TAP1, CA2, STK26, SFN, FOSB, VCAM1, NUP58, CD81, AKR1B1, INHBA, PLAAT3, BCL3, CD9, SERPINB7, CARMIL1, DAXX, ESRP1, STAT4, EPS8L2, COMP,
FKBP1A, BASP1, P2RX5, TSPAN1, NPR3, ACSL1, TRIP6, KRT17, CIAO3, KRT23, SAT1, AOC1, CASP2, IKZF1, OXA1L, LXN, NLRP2, KCNJ15, LITAF, PCNA, ATP10A, CHP1, PIN1, ADM, VTCN1,
KRT81, ABCC4, PCK1, CALB2, CD59, GSAP, MYRF, PLEKHA1, SLC27A2, SHC1, CXCL10, CXCL5, NFAT5, COPS7A, SPRR1B, QDPR, SERPINI1, LBH, ME3, CXCL8, VAV3, FCER1A, MCOLN1, HOXB2, PGAP3,
KLK6, SLC3A2, HNRNPL, CSF2RB, PRKAR2B, TPD52L1, CXCL2, CD151, SMAD7, TRIM29, SLC7A5, TCL1A, TUFT1, KRAS, LIMK2, NID2, GADD45A, TMPRSS2, VIM, IDH3B, IDO1, BCR, COL11A1, SLC6A8, GRB7,
FXYD3, SLC44A4, SLC22A5, ABLIM1, TNFAIP3, KLRK1, EREG, SERPINB2, RUBCNL, ALDH1A1, HGD, FGF9, CST7, CXCL9, EIF5A, RETSAT, EIF5B, ACAA1, OAT, KDELR1, EZR, SERPINB5, DHDDS, KRT14, BACH2,
PLA2G7, CSNK2A1, SOD2, RARRES1, SCD, RGCC, IL32, XCL1, CENPU, GZMB, GABRP, CDS2, KRT6A, GNLY, KRT6B, C1S, ADAMDEC1, PRR7, SIK1, KRT19, SLC35D1, PCLAF, ISG20, SLAMF7, GZMK,
TNFAIP6, JUNB, ATRN, SPTBN1, B4GALT1, NEO1, MICAL2, KRT5, CDH17, CYP4B1, TPSAB1, RBM3, PTPRA, EIF2S3, SLC17A3, AKR1C3, PCDH9, BIK, TOX3, CELSR1, INSL4, TYMS, MSMB, LSM12, TXNL4B,
TSPYL5, ARPP19, CRIP1, COCH, SPIB, ERMP1, SRC, SLC4A4, SLC16A1, PAK1, ACSM3, LRPAP1, NRIP3, PPA1, CAPG, GRIA2, PTGES, TUBB2A, BTG1, GPRC5A

Down-regulated or lower (245):
ABAT, ABHD4, ACOT9, ACSL4, ACTA1, ACTC1, AHR, ALDH1A2, AMDHD2, ANGPTL2, ANK2, ANP32E, ANXA10, APOA2, ARHGEF3, ARL6IP1, ARMCX6, ASCL1, ASS1, ATP1A2, ATP2A2, ATXN1, BARD1, BCHE, BEX1,
BST2, C7, CA3, CALD1, CAV1, CD302, CD93, CD99, CDC20, CDC42, CEBPA, CEP57, CETN2, CFI, CH25H, CHMP6, CHRDL1, CKM, CLEC11A, CLEC2B, CLU, CNPY3, COG2, COL14A1, COL4A3,
COL6A1, COL6A2, COL6A3, COLEC12, COX17, CPE, CPVL, CSF1R, CTNNAL1, CX3CR1, CXCL12, CXCL14, DDR2, DES, DKK1, DKK2, DLK1, DMD, DPYD, DPYSL2, DUOX2, EEF1A2, EGR2, EMP2, ENOPH1,
ENTPD1, ESR1, F13A1, F2R, FABP7, FBLN1, FBP1, FCGBP, FERMT2, FGFR1, FLNA, FLNC, FNBP1, FRS2, FST, FXYD6, GAMT, GAS2, GOLGA8A, GPC3, GPM6A, GPM6B, GSTA4, GSTM3, GULP1,
HAL, HAT1, HGF, HSPB8, HYOU1, IDH2, IFI16, IFI44, IFI44L, IGFBP5, IL13RA2, IL1RAP, ISG15, ITM2A, JCHAIN, KAT6B, KCNK12, KCTD12, KCTD3, KLHL41, LAMP2, LDB2, LMO2, LPAR6, LPCAT1,
LPL, LRP4, LTBP1, LUM, LYPD1, MAFB, MAGEA12, MANF, MAP1B, MAPKAPK3, MATN2, MEIS2, MFAP4, MMP2, MOXD1, MPDZ, MS4A6A, MSRB1, MSX1, MYBPC1, MYL2, MYOT, MYOZ2, NES, NID1,
NOTCH2NLA, NPTX2, NRP1, NSDHL, NXN, OGN, OLFM1, OLFML3, OPHN1, PALLD, PANK3, PAPSS2, PCP4, PCSK1N, PDE2A, PDGFRA, PDLIM3, PDZRN3, PEG10, PEG3, PER3, PITPNC1, PITX2, PKIA, PLA2G2A,
PLCB1, PLIN2, PLIN3, PLN, PLP1, PLSCR4, PODXL, PPL, PPP1R3C, PRRX1, PRUNE2, PUDP, PURA, QKI, QPRT, RAMP1, REEP1, RTN2, S100A8, SAMSN1, SCAND1, SCG2, SCML1, SGCE, SHCBP1,
SLC25A46, SLC43A3, SLIT2, SLN, SLPI, SMPX, SNX7, SRGN, SRPX, SSPN, STAB1, STK10, STON1, SUB1, SULT1A1, SYNM, TACC1, TAX1BP1, TFAP2C, TFPI, THBS4, TIMP3, TLR4, TMT1A, TNNC1,
TNNC2, TNNI1, TNNI2, TNNT1, TPM3, TTN, TWIST1, UCP2, UGT2B17, USP13, VPS72, WLS, WWTR1, YTHDF1, ZC3HAV1, ZFP36L1, ZFPM2, ZNF106, ZNF185, ZNF217
